Gene set: Dihydroartemisinin_SW 900
Species: Homo sapiens
Database: Harmonizome dataset Tahoe Therapeutics Tahoe 100M Perturbation Atlas
Description: Dihydroartemisinin perturbation in SW 900 cell line (Tahoe Therapeutics)
Set type: drug perturbation
Association: gene-drug perturbation associations by differential expression of gene following drug perturbation
Measurement: gene expression by RNA-seq

Increased expression (100):
VEGFA, STC2, P4HB, APLP2, NDRG1, CXCL8, CANX, RPL3, HDGF, PHLDA1, MCL1, P4HA1, TRIO, PCBP2, SRRM2, CD109, MYH9, PLIN2, LDHA, TPM3, GOLPH3, SOD2, MRPS6, ESYT2, SFTPA2,
FLNB, DENND5B, APP, FLNA, HNRNPA1, YTHDC1, NKTR, COPA, TBC1D22A, BRD2, MAP4K4, GPRC5A, ENO2, QSOX1, CALU, GOLGA4, RAB6A, FBN1, PPP1R15A, HSP90AB1, ZCCHC7, CTBP2, SUPT5H, DDIT4, SEC23A,
NFE2L1, RBPJ, TXNIP, ZMIZ1, HSPA9, DOCK5, DSCAM, RAB18, SPTBN1, WAC, PAG1, HDLBP, ARHGEF12, NUMA1, SND1, FAM13A, ADAM17, HIPK2, HNRNPH3, CNOT1, MTR, GOLGA3, TMF1, HIVEP2, DHX15,
MAPKAPK2, RAB3GAP2, TTC3, FNIP1, FTH1, SOS1, EEF2, PLEC, CALR, AARS1, WARS1, OPTN, ZC3H12C, ZNF638, ACBD3, TENT2, HERC4, SPTAN1, ZNF148, TMEM165, SMOX, LRBA, GIGYF2, SECISBP2L, HNRNPA3

Decreased expression (100):
GAPDH, FN1, PTGS2, ASPH, NRG1, TMSB10, VCL, GLIS3, HSPA5, MT2A, EXT1, NTN4, SQSTM1, EFNA5, CDH11, KCNQ5, STAT1, ITGA2, HLA-B, TMEM156, CD55, IFI16, CYP1B1, S100A6, DCBLD2,
TPT1, PTMA, RPLP1, RRBP1, IER3, RPL26, FOXP1, ARL6IP1, PLCB1, PALLD, B4GALT5, RPS6, CD44, OSMR, ELL2, RIGI, ANKRD28, WSB1, NRP1, TFPI, SYT1, ETV1, EIF2AK2, FNDC3A, RPS24,
TPI1, S100A10, FTL, WWTR1, PXMP2, SP100, NCOA7, RPL12, HMGA2, NR3C1, MKLN1, MAP3K5, ITGA1, DDX5, MYO10, HIF1A, SMURF2, RPL34, RPL35A, PDE4D, ARF1, LOC112694756, MBD5, TMSB4X, CALM2,
RNF213, RPS28, RACK1, SOX4, RAB31, VCAN, SVIL, ATP1B1, RPL30, RPS21, NXN, LTBP1, CAPN2, AP3B1, RPS19, IFI27, SLC25A36, AOPEP, SIPA1L1, NFE2L2, CRIM1, RPL38, RPL31, KLHL5, LOC102724023
